Gene set: Entecavir (monohydrate)_SK-MEL-2
Species: Homo sapiens
Database: Harmonizome dataset Tahoe Therapeutics Tahoe 100M Perturbation Atlas
Description: Entecavir (monohydrate) perturbation in SK-MEL-2 cell line (Tahoe Therapeutics)
Set type: drug perturbation
Association: gene-drug perturbation associations by differential expression of gene following drug perturbation
Measurement: gene expression by RNA-seq

Increased expression (100):
- FN1 (fibronectin 1)
- HSPA5 (heat shock protein family A (Hsp70) member 5)
- FMN1 (formin 1)
- SPAG9 (sperm associated antigen 9)
- HSP90AB1 (heat shock protein 90 alpha family class B member 1)
- FNDC3B (fibronectin type III domain containing 3B)
- CTNNA1 (catenin alpha 1)
- PRELID2 (PRELI domain containing 2)
- NLGN1 (neuroligin 1)
- ERO1A (endoplasmic reticulum oxidoreductase 1 alpha)
- SPTBN1 (spectrin beta, non-erythrocytic 1)
- MSI2 (musashi RNA binding protein 2)
- OGA (O-GlcNAcase)
- CANX (calnexin)
- BBX (BBX high mobility group box domain containing)
- ASPH (aspartate beta-hydroxylase)
- ICAM1 (intercellular adhesion molecule 1)
- FMNL2 (formin like 2)
- PDE4D (phosphodiesterase 4D)
- ELL2 (elongation factor for RNA polymerase II 2)
- NAMPT (nicotinamide phosphoribosyltransferase)
- KDM3A (lysine demethylase 3A)
- AGAP1 (ArfGAP with GTPase domain, ankyrin repeat and PH domain 1)
- PTTG1IP (PTTG1 interacting protein)
- RERE (arginine-glutamic acid dipeptide repeats)
- HSP90B1 (heat shock protein 90 beta family member 1)
- ZFAND3 (zinc finger AN1-type containing 3)
- IGF1R (insulin like growth factor 1 receptor)
- CFAP20DC (CFAP20 domain containing)
- PJA2 (praja ring finger ubiquitin ligase 2)
- P4HA1 (prolyl 4-hydroxylase subunit alpha 1)
- SETD5 (SET domain containing 5)
- ZNF292 (zinc finger protein 292)
- ESYT2 (extended synaptotagmin 2)
- JMJD1C (jumonji domain containing 1C)
- MAP4 (microtubule associated protein 4)
- NAV2 (neuron navigator 2)
- SFTPA2 (surfactant protein A2)
- PGK1 (phosphoglycerate kinase 1)
- DYNC1H1 (dynein cytoplasmic 1 heavy chain 1)
- HELZ (helicase with zinc finger)
- ANKRD11 (ankyrin repeat domain 11)
- HNRNPU (heterogeneous nuclear ribonucleoprotein U)
- RBPJ (recombination signal binding protein for immunoglobulin kappa J region)
- WSB1 (WD repeat and SOCS box containing 1)
- XRCC6 (X-ray repair cross complementing 6)
- ANLN (anillin, actin binding protein)
- RBM39 (RNA binding motif protein 39)
- GBE1 (1,4-alpha-glucan branching enzyme 1)
- ZMYND8 (zinc finger MYND-type containing 8)
- HNRNPA2B1 (heterogeneous nuclear ribonucleoprotein A2/B1)
- CCDC47 (coiled-coil domain containing 47)
- ANGPTL4 (angiopoietin like 4)
- SLC25A36 (solute carrier family 25 member 36)
- FLNB (filamin B)
- AHNAK (AHNAK nucleoprotein)
- STAT1 (signal transducer and activator of transcription 1)
- RAD51B (RAD51 paralog B)
- AKAP13 (A-kinase anchoring protein 13)
- PLOD2 (procollagen-lysine,2-oxoglutarate 5-dioxygenase 2)
- WWOX (WW domain containing oxidoreductase)
- MKLN1 (muskelin 1)
- SUCO (SUN domain containing ossification factor)
- SLC39A11 (solute carrier family 39 member 11)
- INPP5F (inositol polyphosphate-5-phosphatase F)
- LRMDA (leucine rich melanocyte differentiation associated)
- PTPN12 (protein tyrosine phosphatase non-receptor type 12)
- RAB1A (RAB1A, member RAS oncogene family)
- GNAI3 (G protein subunit alpha i3)
- YEATS2 (YEATS domain containing 2)
- KMT2C (lysine methyltransferase 2C)
- DDX17 (DEAD-box helicase 17)
- STAG2 (STAG2 cohesin complex component)
- YWHAZ (tyrosine 3-monooxygenase/tryptophan 5-monooxygenase activation protein zeta)
- MORF4L2 (mortality factor 4 like 2)
- FYN (FYN proto-oncogene, Src family tyrosine kinase)
- AKAP10 (A-kinase anchoring protein 10)
- WWTR1 (WW domain containing transcription regulator 1)
- FHIT (fragile histidine triad diadenosine triphosphatase)
- NPEPPS (aminopeptidase puromycin sensitive)
- OGT (O-linked N-acetylglucosamine (GlcNAc) transferase)
- TAF15 (TATA-box binding protein associated factor 15)
- TM4SF1 (transmembrane 4 L six family member 1)
- MED13L (mediator complex subunit 13L)
- SSH1 (slingshot protein phosphatase 1)
- SIPA1L1 (signal induced proliferation associated 1 like 1)
- MAP2K1 (mitogen-activated protein kinase kinase 1)
- PITPNC1 (phosphatidylinositol transfer protein cytoplasmic 1)
- KMT2E (lysine methyltransferase 2E (inactive))
- CADM1 (cell adhesion molecule 1)
- AFF4 (ALF transcription elongation factor 4)
- UBR5 (ubiquitin protein ligase E3 component n-recognin 5)
- TXNRD1 (thioredoxin reductase 1)
- MDGA2 (MAM domain containing glycosylphosphatidylinositol anchor 2)
- WAC (WW domain containing adaptor with coiled-coil)
- PTK2 (protein tyrosine kinase 2)
- PHF21A (PHD finger protein 21A)
- UBE2H (ubiquitin conjugating enzyme E2 H)
- BRWD3 (bromodomain and WD repeat domain containing 3)
- TFG (trafficking from ER to golgi regulator)

Decreased expression (100):
- VIM (vimentin)
- IMMP2L (inner mitochondrial membrane peptidase subunit 2)
- MT2A (metallothionein 2A)
- RPL35A (ribosomal protein L35a)
- RPS3 (ribosomal protein S3)
- GAPDH (glyceraldehyde-3-phosphate dehydrogenase)
- FTL (ferritin light chain)
- TMSB10 (thymosin beta 10)
- PABPC1 (poly(A) binding protein cytoplasmic 1)
- RPS6 (ribosomal protein S6)
- POTEF (POTE ankyrin domain family member F)
- SERPINE2 (serpin family E member 2)
- RPL23 (ribosomal protein L23)
- ACTG1 (actin gamma 1)
- HDAC9 (histone deacetylase 9)
- HMGA1 (high mobility group AT-hook 1)
- RPS8 (ribosomal protein S8)
- RPL19 (ribosomal protein L19)
- LINC02798 (long independently transcribed non-coding RNA 2798)
- FILIP1 (filamin A interacting protein 1)
- RPS14 (ribosomal protein S14)
- ANKRD1 (ankyrin repeat domain 1)
- TP63 (tumor protein p63)
- HSP90AA1 (heat shock protein 90 alpha family class A member 1)
- RPL31 (ribosomal protein L31)
- LSAMP (limbic system associated membrane protein)
- RPL27 (ribosomal protein L27)
- CCND1 (cyclin D1)
- S100A9 (S100 calcium binding protein A9)
- RPS13 (ribosomal protein S13)
- DCBLD2 (discoidin, CUB and LCCL domain containing 2)
- RPL12 (ribosomal protein L12)
- RASAL2 (RAS protein activator like 2)
- IGFBP3 (insulin like growth factor binding protein 3)
- RPS19 (ribosomal protein S19)
- RPS4X (ribosomal protein S4 X-linked)
- RPS23 (ribosomal protein S23)
- RPL34 (ribosomal protein L34)
- RPL32 (ribosomal protein L32)
- RPS21 (ribosomal protein S21)
- RPLP2 (ribosomal protein lateral stalk subunit P2)
- CDK6 (cyclin dependent kinase 6)
- PHLDA1 (pleckstrin homology like domain family A member 1)
- SERPINA3 (serpin family A member 3)
- RPL28 (ribosomal protein L28)
- UBA52 (ubiquitin A-52 residue ribosomal protein fusion product 1)
- RPL36 (ribosomal protein L36)
- RPS27 (ribosomal protein S27)
- EEF2 (eukaryotic translation elongation factor 2)
- AKAP9 (A-kinase anchoring protein 9)
- NACA (nascent polypeptide associated complex subunit alpha)
- RACK1 (receptor for activated C kinase 1)
- RPS11 (ribosomal protein S11)
- TOP1 (DNA topoisomerase I)
- RPS16 (ribosomal protein S16)
- LMNA (lamin A/C)
- RPL7 (ribosomal protein L7)
- RPL17-C18orf32 (RPL17-C18orf32 readthrough)
- RPL9 (ribosomal protein L9)
- WDR27 (WD repeat domain 27)
- TOMM20 (translocase of outer mitochondrial membrane 20)
- FRMD5 (FERM domain containing 5)
- CCDC88A (coiled-coil and HOOK domain protein 88A)
- IL1RAPL1 (interleukin 1 receptor accessory protein like 1)
- ENO2 (enolase 2)
- RPL11 (ribosomal protein L11)
- PKM (pyruvate kinase M1/2)
- IFITM3 (interferon induced transmembrane protein 3)
- WNT2B (Wnt family member 2B)
- HSPB1 (heat shock protein family B (small) member 1)
- HERC4 (HECT and RLD domain containing E3 ubiquitin protein ligase 4)
- KTN1 (kinectin 1)
- RPS10 (ribosomal protein S10)
- RPL35 (ribosomal protein L35)
- CYB5R3 (cytochrome b5 reductase 3)
- RPS27A (ribosomal protein S27a)
- RPS15 (ribosomal protein S15)
- RPL36A (ribosomal protein L36a)
- TPI1 (triosephosphate isomerase 1)
- TAGLN2 (transgelin 2)
- FAM193A (family with sequence similarity 193 member A)
- HLA-A (major histocompatibility complex, class I, A)
- RGS5 (regulator of G protein signaling 5)
- GRIK5 (glutamate ionotropic receptor kainate type subunit 5)
- UQCRQ (ubiquinol-cytochrome c reductase complex III subunit VII)
- EGR1 (early growth response 1)
- LGALS1 (galectin 1)
- RPS5 (ribosomal protein S5)
- CBX3 (chromobox 3)
- RUNX1 (RUNX family transcription factor 1)
- RPL38 (ribosomal protein L38)
- PSMA7 (proteasome 20S subunit alpha 7)
- TSC22D2 (TSC22 domain family member 2)
- HDAC8 (histone deacetylase 8)
- PMP22 (peripheral myelin protein 22)
- SPARC (secreted protein acidic and cysteine rich)
- ATF4 (activating transcription factor 4)
- EEF1G (eukaryotic translation elongation factor 1 gamma)
- RPL15 (ribosomal protein L15)
- SON (SON DNA and RNA binding protein)
